CPC002 HA1E 6H-cinobufagin-10.0
Homo sapiens, Enrichr library LINCS L1000 Chem Pert

Set type: genes differentially expressed after treatment with a drug or compound
Resource: https://clue.io/

Up-regulated or higher (165):
AAGAB, ABCA5, ABCA6, ABCD3, ABCF2, ACO2, ADAMTS7, ADCYAP1, AGK, AGO2, AKR1B1, AKR1C3, ALDH18A1, ALDH3A1, ALDH6A1, ALG8, AMDHD2, ANGPTL2, ANP32A, AP2S1, APOE, APOO, AQP1, ARHGAP28, ARHGAP33,
ARID5B, ARRB2, ASGR2, ATF1, ATP11A, ATP1A1, ATP2B1, ATP2B3, ATP5F1D, ATXN10, ATXN2L, BAHCC1, BAIAP2, BAP1, BAZ2A, BCL6, BCLAF1, BID, C11orf71, C6orf62, CA4, CACNG4, CACNG5, CARMIL1, CCDC59,
CCKBR, CCL18, CD244, CD44, CD58, CDC40, CDK13, CDK17, CEACAM3, CENPS, CERS4, CETN2, CFH, CHMP1B, CIRSR, CLDN7, CLN8, CNPY2, COL10A1, CPM, CYTH1, DDX28, DDX60, DEGS1, DHRS7,
DKK3, EED, EIF4E, ELAVL1, EMC7, EPB41L3, FAM149B1, FAM234B, FGF5, FOXF1, FZD3, GNAL, GPC1, GPR137, GRM5, GTF2H2B, H4C4, HDAC6, HNF4G, HNRNPA3, HNRNPAB, HNRNPH3, HOMER2, HTR5A, ITCH,
ITGA1, ITGA2B, ITM2B, JPT2, KCND3, KCNK1, KCNS3, KCTD5, KIF18B, KIF2C, KIF5C, KLHL9, KLRC3, L1CAM, LAMB4, LAP3, LDB3, LHPP, LOX, LOXL3, MBNL1, MYOZ2, NABP1, NALF1, NEMP1,
NOTCH1, OGG1, OPRM1, OR2B2, P4HTM, PAIP1, PCDHGA11, PHKB, PODNL1, POLR1C, PRCP, PRKAG2, RAB3GAP1, RAD51C, RHOV, RREB1, SH3BP5, SLC26A1, SMNDC1, SMYD3, SOX11, ST6GAL1, SYK, TAFAZZIN, TBC1D1,
TMEM63A, TMT1A, TRAM2, TSKU, UBE2C, UBQLN2, UGCG, UTP14A, WASHC3, XBP1, ZNF443, ZNF451, ZNF768, ZNF93, ZRSR2

Down-regulated or lower (83):
ACAA1, ADH5, AGXT, ALDH9A1, ALDOA, ANAPC5, ARPC2, ARTN, ASGR1, ATP5PO, B4GALT7, BABAM2, BBIP1, BBS4, BBS7, BIRC3, BNC2, BSPRY, C3, CACNA1I, CAPRIN1, CD7, CELSR3, CENPC, CES2,
CHIC2, CLEC1B, COL8A1, CREB1, CREBL2, CRYBB1, CYREN, DCAF6, DCP1A, DHRS2, DICER1, DLGAP5, DOCK6, DTNA, EGFR, EMC8, EML3, EPOR, FAM163A, FBXL6, FEV, FLAD1, FZD9, GABRP, GDPD5,
GJB3, HELZ, HFE, HLA-DRA, HSPH1, IGFBP3, IGHM, JMJD7, KXD1, LYRM1, MELK, NAV2, PBX1, PIK3R4, PPIG, PRB1, PSMC6, PTK2B, PVRIG, RABEPK, RFC2, RNPS1, SLC19A4P, SUGCT, TERF2IP,
TP53BP1, TUBB6, WASHC4, XPNPEP3, ZNF586, ZNF821, ZNF83, ZSCAN2
